K562 ENTINOSTAT 100NM 24H
Homo sapiens, Enrichr library Sciplex Drug Perturbation Signatures 2025

Set type: genes differentially expressed after treatment with a drug or compound
Resource: https://jaspar.elixir.no/

Up-regulated or higher (499):
ABCC1, ABHD3, ABO, ABRAXAS2, ACSL4, ACVR1, ADAMTS14, ADAMTS6, ADGRB3, ADGRL1, AFDN, AFF1, AGAP1, AGPAT3, AGPAT4, AGPAT5, AHNAK, ALDH1A2, ALOX5, AMN1, ANXA1, ANXA4, AP1S2, AP2B1, ARAP3,
ARHGAP12, ARHGEF12, ATF6B, ATP1B3, ATP2B4, ATP6V0A2, ATRX, BACH2, BCAP31, BCAR3, BICD1, BLVRA, BMP2K, BRIP1, BSG, BTBD9, BUD23, CAMK2G, CAMKMT, CAMSAP2, CAMTA1, CAP1, CBL, CCDC88A, CCNB1IP1,
CCND3, CCSER2, CCZ1B, CD24, CD2AP, CDC42BPA, CDC42SE2, CDK8, CDYL, CELF1, CERS4, CERT1, CFAP161, CHD1, CHML, CLCN5, CLIP1, CLIP2, CLSPN, CLSTN1, CLTCL1, CMSS1, CNOT2, COX6A1, CPEB3,
CPEB4, CPED1, CPPED1, CREB3L2, CSNK2A2, CSPP1, CSTPP1, CTSB, DCAF6, DCBLD2, DENND4A, DENND4C, DHX57, DIAPH3, DIPK1A, DLGAP3, DLGAP5, DMD, DMXL2, DNAJC11, DNAJC6, DNM1, DNMBP, DOCK2, DOCK9,
DPEP2, DPM1, DRAM1, DST, DYM, E2F3, ECE1, EEF2, EEIG2, EIF4G1, EIF4G3, ELOVL6, ENPP3, EPB41, EPB41L2, EPPK1, EPS15, ERBIN, ERC1, EVI5, EXOC3L2, EXOC6, EXOC6B, EZR, FAF1,
FAM117A, FAM135A, FAM178B, FAM184A, FAM222B, FAM3C, FANCL, FAXDC2, FBXL18, FBXL2, FBXO34, FBXW11, FGF13, FKBP15, FLNA, FLNB, FLOT1, FN1, FOXK2, FOXO3, FOXP1, FRRS1, FTO, FUT8, FYN,
GAB3, GABRG3, GAD1, GALM, GALNT10, GALNT15, GALNT6, GARRE1, GDE1, GLUL, GMDS, GMPR, GNGT1, GOLPH3L, GPBP1, GPC5, GPCPD1, GPD1L, GRB2, GSE1, GTF2IRD1, GULP1, GXYLT2, GYPE, HACD3,
HBA2, HBE1, HBG1, HBG2, HECTD4, HERC1, HIP1, HLA-E, HMBS, HSPG2, IGF2BP3, IL16, IL23R, IL6ST, IMMP1L, INVS, ITGB1BP1, ITPR1, ITPR3, ITSN1, KAZN, KDELR1, KDM5B, KDM6A, KEL,
KHDRBS1, KIAA1958, KIF1B, KIF5A, KMT2C, KSR1, LAMB1, LAPTM4B, LARP1, LARP4B, LCOR, LIMA1, LPCAT3, LRBA, LRIG2, LRRC4B, LRRC61, LRRFIP2, LTBP1, MACO1, MACROD1, MAGI3, MAML2, MAN1A1, MAP3K14,
MAP3K7, MAP7, MAPK1, MAPKAPK2, MARCHF3, MARCHF6, MARCHF7, MBNL1, MCF2L2, MCU, MED13L, METAP2, MFGE8, MFHAS1, MFSD12, MGAT5, MICAL3, MIER1, MKNK1, MPZL1, MTMR3, MYH10, MYLIP, MYO18B, MYO1D,
MZF1, N4BP1, N4BP2L2, NARS2, NAV1, NCOA1, NDRG3, NEDD4L, NFATC2, NFIA, NLK, NMU, NOSTRIN, NPR2, NR3C1, NR6A1, NSD2, NUP155, OGDH, OLA1, OSBPL6, OSBPL8, OXR1, PAFAH1B1, PARD3,
PARD3B, PCMT1, PDE1A, PDLIM5, PDPR, PDZD8, PEAK1, PHF21A, PI4KA, PICALM, PIK3C2A, PIP4K2A, PKM, PLAGL1, PLEKHA4, PLEKHA5, PLEKHH2, PLIN3, POGZ, POLG2, POU2F1, PPARGC1B, PPP1R12A, PPP1R16B, PPP1R21,
PPP3CA, PRELID2, PRKAA1, PRKACB, PRKCA, PRKX, PRRC2A, PTGS1, PTP4A2, PTPN12, PTPRJ, PXDN, QKI, R3HDM2, RAB11FIP1, RAB11FIP3, RAB3B, RAB6A, RABGAP1, RABGAP1L, RAI14, RAPGEF2, RBFOX2, RBM20, RBM33,
RCOR1, RELN, RERE, RFX2, RHAG, RHCE, RHD, RHOA, RHOBTB3, RIPOR3, RNF157, RNF182, RNF217, RNF24, ROCK2, RPL3, RPL37, RPL5, RPL8, RPLP2, RPS10, RPS2, RPS4X, RPS6KA3, RPS6KC1,
RPS8, RREB1, RSU1, RTN4, RUNX1, RUSC2, RYBP, SACK1A, SAMD4A, SASH1, SBF2, SCAF4, SCG3, SEC24A, SECISBP2, SENP6, SEPTIN6, SERPINA2, SERTAD2, SFMBT2, SFTPA2, SH3BGRL2, SHLD1, SHTN1, SIPA1L3,
SLC11A2, SLC12A6, SLC22A23, SLC25A12, SLC25A37, SLC27A4, SLC2A1, SLC2A3, SLC35F5, SLC38A2, SLC44A5, SLC71A2, SLCO2B1, SLMAP, SMG7, SMYD4, SND1, SNX24, SNX29, SNX9, SORBS1, SORCS1, SORT1, SPATS2, SQSTM1,
SRPK1, SSH2, ST3GAL2, ST6GAL1, STAM, STEAP1B, STIM1, STIM2, STK38, STON2, STRBP, STRN3, STX12, STX18, STX6, STXBP1, SUGCT, SWI5, SYNJ2, TANC2, TBC1D5, TBCK, TBL1X, TBL1XR1, TCAF1,
TEAD1, TET3, TEX15, TFRC, THOC2, THRB, TIMM17A, TLN1, TMED4, TMEM108, TMEM135, TMEM165, TMOD1, TMOD2, TMOD3, TNFRSF1B, TNIK, TNRC6B, TOM1L1, TOP1, TOP6BL, TOR1AIP2, TPST1, TRIM27, TRIM33,
TRPS1, TTC28, TUBB6, TUSC3, TWSG1, TXK, UBE2D3, UBE2H, UBE3C, UBXN7, UGCG, UHMK1, UIMC1, UQCC1, USP12, USP15, USP3, USP48, VCL, VMP1, VPS13B, VPS13D, VPS41, VWDE, WAC,
WDR44, WDR59, WIPF2, WNK1, WWP2, XPR1, YWHAZ, ZC3HAV1, ZDHHC14, ZDHHC17, ZFAND3, ZFAND6, ZFC3H1, ZFR, ZMYM2, ZMYM4, ZNF106, ZNF124, ZNF195, ZNF217, ZNF367, ZNF385A, ZNF609, ZSWIM6

Down-regulated or lower (499):
ABL1, ABL2, ACACA, ACAP2, ACLY, ACSS2, ACTN4, ADAMTS3, ADGRV1, AFG3L2, AGO3, AIG1, AK1, AKAP11, ANAPC16, ANGPT1, ANK3, ANKRD17, ANP32A, ANTXR2, AP3B1, APBA2, ARFGEF2, ARHGAP24, ARHGAP6,
ARHGEF2, ARID1B, ARID4B, ARL15, ASH1L, ASPM, ATAD2B, ATAD3A, ATF5, ATF7IP, ATF7IP2, ATG7, ATP2A2, ATP2C1, ATP5F1B, ATXN7L1, AVL9, BAZ1A, BAZ2B, BCAP29, BCAT1, BCL2L1, BCR, BID, BLTP3A,
BRAF, BRCA1, CALR, CANT1, CAPNS1, CBFA2T2, CBFA2T3, CCAR1, CCDC14, CCDC91, CDC45, CDCA2, CDK12, CDK13, CDK6, CENPC, CENPF, CENPK, CENPP, CEP170, CEP350, CFDP1, CFLAR, CHCHD3, CHD8,
CHD9, CLASP2, CLIC1, CLTC, CMIP, CNOT4, CNOT9, CNST, COASY, COMMD10, COMT, COX8A, CRKL, CRPPA, CSE1L, CTPS1, CTSC, CUL2, CUX1, CYP20A1, DARS1, DCAF7, DCAKD, DDIT4, DDX10,
DDX56, DEAF1, DHCR7, DHDDS, DIAPH1, DLK1, DNA2, DNAJC2, DNAJC7, DNM2, DOCK8, DYNC2I1, ECPAS, EDARADD, EEF1D, EFTUD2, EHMT1, EIF2A, EIF2B3, EIF3A, EIF3I, ELOF1, ELOVL5, EMP3, ENO1,
EPRS1, ESF1, ESRRB, ESYT1, ESYT2, ETV6, EYA3, EZH2, F2RL3, FAM13A, FANCA, FANCD2, FARS2, FASTKD1, FBXL13, FBXO11, FBXO42, FDPS, FER, FHIT, FOXJ3, GALNT5, GAPDH, GART, GATAD2A,
GBE1, GDA, GDNF, GFPT1, GIGYF2, GMPS, GNAI3, GNAQ, GNB1, GNPAT, GNPDA1, GOLGA2, GOLGA3, GOLGA4, GOLT1A, GOSR1, GPHRA, GRAP2, GSK3B, GTF2I, HADHA, HEATR1, HECTD1, HERC2, HLCS,
HMGA1, HNRNPA2B1, HNRNPR, HNRNPU, HNRNPUL1, HPCAL1, HSP90AB1, HSPA9, HUWE1, IARS1, IFT88, IGF2BP1, IMMP2L, IMMT, INO80, ITFG1, KANSL1, KARS1, KAT6A, KCNQ5, KDM1A, KDM2A, KDM3B, KDM4B, KIAA0319L,
KIF14, KIF2A, KIF2C, KLHDC10, KNL1, KPNA6, KPNB1, KTN1, LARP4, LCORL, LDHA, LIMD1, LIMS1, LIN28B, LMAN2, LMBR1, LMNB2, LOC112694756, LPIN1, LRCH3, LRIF1, LRIG1, LRP12, LRP8, LSG1,
MACF1, MAD1L1, MADD, MAP3K20, MAP3K5, MARK3, MBD4, MBD5, MCAM, MED13, METTL8, MIB1, MKI67, MKLN1, MMS22L, MON2, MRPS18B, MRTFA, MRTO4, MSI2, MTCH2, MTCL2, MTFR1, MTHFD1L, MTOR,
MTR, MUSK, MVD, NAA15, NCOA2, NCOA7, NDC1, NDC80, NDUFA1, NDUFA10, NDUFAB1, NEDD4, NEMP1, NF1, NFATC2IP, NFE2L2, NFKB1, NIBAN1, NIPBL, NOL10, NOL4L, NOL9, NPEPPS, NRDC, NSD1,
NT5C2, NT5C3A, NUCKS1, NUFIP2, NUMB, NUP153, NUP214, NUP98, P2RX1, P4HA1, PABPC1, PACS1, PARK7, PARN, PARP1, PARPBP, PBRM1, PCM1, PCSK6, PDCD11, PDE3B, PDIA4, PDIA6, PHACTR4, PHGDH,
PHKB, PHYKPL, PKN2, PKP4, PLCL1, PMEPA1, POLR1A, POM121C, PPHLN1, PPIB, PPIG, PPIL2, PPIP5K2, PPME1, PPP1R9B, PPP2R5C, PPP3CC, PPP4R3A, PPP6R2, PRKAR2A, PRKCSH, PRKD2, PRKRIP1, PROC, PRPF6,
PRRC2C, PSMA1, PSMD14, PSMD5, PSPC1, PTGES2, PTH2R, PTPN7, PTPRA, PTPRC, PTRH2, PUS7, QRICH1, R3HDM1, RAB3GAP2, RAB40C, RABL6, RAD21, RANBP2, RANBP9, RBM15, RBM28, RBM6, RC3H2, RDH11,
RESF1, RFC2, RFWD3, RHEB, RICTOR, RNMT, RPL22, RPL27A, RPL28, RPL34, RPL36A, RPN2, RPS18, RPS5, S100PBP, SAFB, SAMD4B, SCARB1, SCD, SCFD1, SCLT1, SCN9A, SDHC, SEC11A, SELENOI,
SEPTIN9, SERINC3, SERPINB9, SETD2, SETD5, SF3A3, SFSWAP, SFXN1, SIN3A, SINHCAF, SKI, SKP1, SLC19A1, SLC25A21, SLC29A2, SLC39A11, SLC6A6, SLC7A1, SLC7A11, SMAD3, SMAP2, SMARCA2, SMARCA4, SMCHD1, SOS1,
SOS2, SOX5, SOX6, SPG11, SPIDR, SPTBN1, SQLE, SRMS, SRRM2, SRSF4, ST8SIA6, STAG2, STAT3, STAT5A, STAT5B, STK40, STRIP2, STT3A, STXBP5, SUCLG2, SUPT6H, SUSD1, TAF1, TAF3, TAF4B,
TAOK1, TAPBP, TASOR2, TCF12, TCF25, TENM1, TFPI, TGOLN2, TIMP1, TM9SF2, TMCC1, TMEM87A, TMPO, TNPO2, TNRC18, TPI1, TPM3, TPR, TRAPPC8, TRAPPC9, TRIM24, TRIM37, TRIP12, TRRAP, TSEN2,
TSLIG1, TTC17, TTC21B, TTC27, TTC7B, TTLL10, TUT4, TXNIP, TYW1, UBAC1, UBE3A, UBE4B, UBR1, UCHL5, URB1, USO1, USP32, USP34, UTP6, VAPA, VASP, VKORC1L1, VPS29, VPS53, VTA1,
WARS1, WASL, WDR27, WDR33, WSB1, WWOX, XKR3, XPO4, XPO5, XPOT, XRCC5, YARS1, YTHDF3, YY1AP1, ZBTB20, ZC3H13, ZCCHC10, ZCCHC7, ZEB2, ZFPM2, ZNF638, ZNF644, ZNF654, ZNF804A
